Set: Lysylphenylalanyl-Tyrosine
Species: Homo sapiens
Database: Enrichr library LINCS L1000 Chem Pert Consensus Sigs
Set type: genes differentially expressed after treatment with a drug or compound
Resource: https://maayanlab.cloud/sigcom-lincs/#/Download

Up-regulated or higher (248):
ABCC4, ACKR3, ACTC1, ADAMTS1, ADGRL2, ADH5, ADM, AHNAK, AHNAK2, AK4, AKAP12, AKT3, AMOTL2, ANXA1, ANXA3, AOPEP, AOX1, AREG, ARHGAP6, ARHGEF10, ARPC5L, ASPA, ATP6V1D, BAG2, BASP1,
BDNF, BLMH, BMP6, BNC2, C7, CALB1, CAPN6, CASP7, CCL18, CDC20, CDCA4, CDH2, CDKN1B, CELF2, CHSY1, CLTB, COBLL1, COLEC12, CORO1C, CRHBP, CSRP2, CST1, CTSC, CXCL14, CXCL8,
CYB561, CYBA, DACH1, DDAH2, DDX3Y, DERA, DES, DLGAP5, DPEP1, DSG2, DUSP3, ECPAS, EFEMP1, EFNB2, EGR3, EHD3, EIF1AY, EIF3G, EIF5A, EML1, EPHB2, F2RL1, F3, FABP5, FAM162A,
FBXL12, FBXO21, FGF13, FGL2, FHL2, FHOD3, FKBP5, FLNC, FLRT3, FOSL2, FXR1, GADD45GIP1, GAS1, GATM, GBP1, GLYAT, GOLGA8A, GPNMB, GPSM2, GRB14, GREM1, GSTM3, GUCY1A1, GUCY1B1, GZMB,
HDHD5, HILPDA, HMGB3, HNRNPL, HOMER1, HOPX, HOXC6, HSD11B1, HSPA1A, HSPA2, ID1, IFRD2, IGF1R, IGF2BP3, IGFBP5, IRS1, ISL1, JADE2, KCNJ15, KDM5D, KLF10, KRAS, KRT8, L1TD1, LAMB1,
LDHB, LEPROT, LMO2, LOXL2, MAFB, MAGEA3, MATN2, MCL1, MELK, MME, MMP12, MMP3, MRPL17, MRPL57, MRPS30, MT1E, MT1H, MT1HL1, MT1X, MT2A, MYH10, MYL6B, MYL9, NCAPD3, NDN,
NDRG1, NEFH, NPY, NPY1R, NRCAM, NUP133, PCCA, PCK1, PCP4, PDE4D, PDZK1, PDZRN3, PFKFB3, PIN1, PLA2G2A, PLAGL1, PLAT, PLBD1, PLEKHA5, PLK1, PLN, PMEPA1, PNMA8A, POLR2I, PPP1R13B,
PPP1R1A, PPP2R3A, PPP3CA, PTGER3, PTGER4, PTGIS, PTPRD, RAB23, RBMS1, RCAN2, RCN1, RDX, RGS5, RHOBTB3, RNH1, RPS4Y1, RREB1, S100A7, SACS, SASH1, SATB2, SEMA3B, SERPINB4, SETBP1, SFRP1,
SGK1, SINHCAF, SLC38A1, SLC39A8, SLC7A8, SLIRP, SLIT2, SMAGP, SNTB2, SPOCK1, SPP1, SPRY2, STOM, TBC1D4, TCF21, TCFL5, TFDP1, TFF1, TFPI2, TGFBR3, TGM2, THBD, THSD7A, TIAM1, TIMM13,
TIMM9, TMEM47, TNNT1, TOR1A, TSC22D2, TSEN34, TSPAN5, TSPYL5, TUBB2A, TUBB6, TXNDC9, TYRP1, UBE2S, USP7, USP9Y, UTP11, VDAC1, WNK1, WSB1, ZBTB1, ZBTB38, ZNF124, ZNF185

Down-regulated or lower (247):
KRT15, TOM1L1, CDC42, HNMT, IDH1, LCK, SOX9, IFT122, TSPAN7, S100A14, GABRP, KCTD12, PRSS21, EPHX1, CEACAM8, CASP10, PAPSS2, MYO6, HAX1, TFRC, KIFAP3, CRELD2, BAMBI, PLEKHF2, PHGDH,
ATF4, LHFPL6, GCNT3, TRIB2, TM4SF1, FMOD, LYZ, CASP8, STAB1, MLPH, CP, GALNT6, LCN2, EIF2S2, PLEKHB1, ITGBL1, FABP7, NTRK2, SIGLEC1, MAGED1, NSFL1C, GALNT3, NDFIP1, PTN, LPAR6,
IL17RB, KRT81, CLDN4, ARHGAP29, HSPA8, STX18, ASNS, MSMO1, DZANK1, PTPRA, C1S, ELANE, PPOX, CSTA, GCLC, SLC39A14, SLC33A1, NLGN4X, CXCL10, BPI, RGS1, ADAM28, SULT1A1, SEC24C, WFDC2,
SCN3A, NUPR1, PCSK1, GRN, TAPBP, CGRRF1, BTBD3, PLA2G4A, TIMP3, JAG1, CFAP45, ATP6V0E2, EPCAM, PIGG, LAPTM4B, HERPUD1, APOBEC3B, GCLM, TMEM231, STEAP3, PACSIN2, SERPINA5, SORBS2, CCL20, ASCC2,
FBXO11, SNRPB, RXYLT1, CPB1, ABHD4, HAPLN1, JCHAIN, DEPP1, GSDMB, TFR2, ALOX5AP, PSPH, SERPINF1, XYLT1, PIK3CA, PPM1B, HSPA5, SDC4, ATF2, FRZB, SNCAIP, SUPV3L1, KCNN4, IGFBP2, COL2A1,
ISG20, LTF, CLU, SCGB1D2, ASCL1, GFAP, VPS28, SIX2, HLA-B, SORT1, NHERF1, DCLK1, TNFRSF21, ARMCX6, PEG10, PCOLCE, DNAJC10, CEACAM1, TMEM255A, ABCC3, AGT, CX3CL1, CDH1, TSC22D1, ALOX5,
PRG2, IKZF1, ARMCX3, IFT20, IFT57, STK17A, CTSK, GCH1, XBP1, DDIT3, TASP1, TESK1, TMC5, MSX1, KDM6A, DDIT4, G6PD, MUC16, PLCB1, EIF2AK1, PLVAP, SIDT1, IGLL1, ELN, CHAC1,
CDK5RAP3, AZU1, CEMIP, PRTN3, TMEM230, TNFSF10, NES, MICALL2, CLGN, ZFP36, CXCL13, PHTF2, C1QA, PMM2, ERO1B, PCK2, SCRG1, NEK7, PLAC8, OAT, PSMF1, COG2, PCNA, MARCKSL1, DEFA4,
ASL, TNFRSF25, MOCOS, LRRC15, C3, HEBP1, A2M, SH3YL1, DNAJC12, FKBP1A, HPCAL1, OAZ1, BUD23, NQO1, C3AR1, RCAN1, CD4, HSP90B1, RBCK1, NDRG2, MS4A3, GPATCH8, PTPRK, TMEM14B, GAS2,
RGS10, IL32, SPATA20, B4GALT3, CHI3L2, HLA-F, FAM117A, DSTN, KRT19, OLFM4, CYB5R1, ARNT2, ACTL6A, FCGBP, TENT5A, SPRED2, SFRP4, RAD17, EPS8, RUBCNL, SLC7A11, SCGB2A1
